# AC-63-DM46_0.1uM

Organism: Homo sapiens
Source: Harmonizome dataset NIBR DRUG-seq U2OS MoA Box Gene Expression Profiles
Set type: drug perturbation
Association: gene-drug perturbation associations by differential expression of gene following drug perturbation
Measurement: gene expression by RNA-seq

Dose=0.1uM (Novartis, 3287)

Decreased expression (1):
- RBPJ (recombination signal binding protein for immunoglobulin kappa J region)

Link: https://pubchem.ncbi.nlm.nih.gov/compound/3287
